Organism: Homo sapiens
Source: Harmonizome dataset LINCS L1000 CMAP Chemical Perturbation Consensus Signatures
Set type: small molecule perturbation
Association: gene-small molecule associations by differential expression of gene following small molecule perturbation
Measurement: gene expression by L1000 assay

Increased expression (265):
ANKZF1 NLRP2 RPS3A CCNO LRRC1 EGLN3 RPL22 BIRC3 DYNC2H1 MCOLN3 CFAP44 CD44 OAT STK25 ERMP1 AMBN TTLL3 EVL DRC9 KDM4C CT55 WHRN PRUNE1 RPS6 PIERCE1
STX4 TMEM45A IL2RG MID2 TCIRG1 JHY PRR14 RASGRP1 TYMP OGFOD2 PRKAR2B RELB RNPEPL1 DENND1C LYZ CISH NELL2 DXO TSNAXIP1 PAK3 FBRS FIG4 DNAI7 DNAI4 CD8A
ALOX5 SLC26A10P ITGAM ANKRD6 SERTAD3 CNNM4 TUBB1 ZBTB48 RGS9 RPL6 SOCS1 MAZ PECR ZNF556 EXPH5 DNAAF1 SERPINB8 SLC25A20 PATJ RAPSN LGALS8 SV2A CLUHP3 GLUL FCER1G
HSF4 CALCOCO1 ATP12A PYCARD BLVRB SMARCD2 EPS8L1 PPP1R7 EFHC2 PRLR SSX3 COX8A DCLK1 CRELD1 SLC25A1 DGKD GJA1 ZMYND10 NFKBIE TSGA10 NPHP4 H2AX CYSLTR2 CLEC16A RIBC2
SRD5A1 FCGBP TCF7L1 COL21A1 LTF FAM117A SRPK3 PLA2G4C KLRD1 SIDT1 TYK2 LCK PTEN AHSP PPP1R15A ACADVL COL7A1 LRP1 PHYHIP NPR2 HDAC2 ZNF467 ITK CFAP45 RPS15A
PEX11A XCL1 ADCY2 ZNF606 LY6G5C MREG LAMA1 FUT2 MB BIRC2 MICALL2 SLC11A2 CDK20 AEBP1 KCNA4 ZHX2 PDE6D TCHH GHRH PKD1P1 SPAG8 BCL7A MED15 COLEC12 AGBL2
IFT140 DNAH7 RPL13A GCNT2 LINC01260 TFAP2C TNFRSF9 AP1G2 PRAF2 GPX4 IFT70A TNFAIP3 PCNX2 EN2 WWOX SYNGR3 TRANK1 ZNF862 TM7SF2 TULP3 UST RHAG H1-10 ING4 CEMIP
TMEM8B CNNM1 METTL25B ZNF37BP TLX1 INTS11 PLCB1 COBL HINFP MAN2C1 TBX10 CACNG1 YIPF2 DVL2 FABP7 DNAH9 COXFA4L2 PMAIP1 GALC CSF2RB HIF3A ANKEF1 TMEM131L ARHGAP26 RNF41
MEN1 IGFBP3 FADS1 CYB561D2 GHRHR FOSL2 CD7 H2BC9 KAT8 EHF ALAS2 MANBA TGFBI CD1E IQCE TMC5 ZNF83 YAP1 NFE2L3 DSG1 C1orf105 FGFR3 GALT MNX1 ENO2
KIR3DL3 SFMBT1 EGOT APBA2 PIP5K1A TMEM120B H2AC25 TOP2A SERGEF FOXN1 MCRS1 TUBAL3 PARP16 RRAS CS CYB5R1 LAMP3 ULK1 MAGEA10 MINDY1 SORBS2 GLT8D1 SPOP LRRC23 NSUN5
DZANK1 TJP3 HLA-F ATG4B NINL FKBP1B HNF4G TCEAL9 SORCS3 ARNT2 GABBR1 DNAAF11 YIPF6 ZNF516 ATP4B

Decreased expression (365):
SHBG AFM LGMN MCF2 CRHBP NRG1 NME1 ABCA6 HTR2A COX7C MYH11 QPCTL ATP5F1A AOC3 KCNH6 LPA C7 LPAR2 TASL PRND G6PC1 GYS2 PEX5L MOG EIF4ENIF1
PDE6H BHMT2 PCCA PTH1R MAML3 CCIN RNPS1 ATP5PB DEPDC5 AGGF1 VDAC2 DPYS OR11A1 PRG4 SREK1IP1 CYP4A11 TNIP3 FEZF2 ALDOB ABCA8 GCKR PHF24 XIAP ARHGAP24 CRP
MSRA LY6G6D SLC22A8 COX6B1 KCNJ9 CADPS CLSPN RAP1A CYLC2 ELOB OR10J1 RTRAF FSCN3 ITGA9 ST8SIA3 SLIRP FABP1 GPR75 ACACB NPHS2 CYSLTR1 GINS2 TSLIG3A SERPINB10 GLYAT
DIS3 MFAP4 USP2 LPAL2 ETNK2 TRAPPC8 SLC5A12 CTPS1 UBE2D2 PLSCR4 ACAA2 KIAA1614 RABGAP1 XRCC6 ZCCHC24 NOX3 SNRPG DBF4B ARPC5L KARS1 ACTB LAMB1 CCDC181 SLC22A6 PIWIL2
RPGRIP1 VHL MYO7B WDR4 ANGPTL3 APOF CHRM3 C2orf68 C9 GDF10 PLA2G1B SFPQ MOBP ELAVL2 PCYOX1 SMCP GLRA3 RPLP1 C6 FAM13C HGF PTPRO ITSN1 PRM2 ESF1
PDHA2 NAT8B NOCT EXOC6B NOX1 KNG1 SOD3 RAVER2 TRIM23 F13B ABCA11P XPNPEP2 ADH1B KIF13B NOL11 P2RY2 OTOR UNG C2orf42 PRKN CHD9 ACOXL OR3A2 ACTL7A EPPIN
HGFAC R3HCC1L LINC00574 NR1I2 ANKRD7 HAO1 DMRT1 ALDH8A1 PLG DMC1 A4GNT F9 PSME3IP1 YTHDC2 GADD45A PPP1R12B GHR HSP90AB1 PTH EMC7 PAH ART4 IL16 CRX TBCA
ACSL6 SPO11 CLN8 KLF7 ITGA1 TBR1 CNGA1 LYZL6 SLC6A1 ERC1 SLC13A4 IFNA21 TCP11 CHRDL1 LMO2 HADHB ENTPD5 PPP1R16B CSNK1G1 GGCT DMXL1 GGCX COX4I1 HOXA2 PITPNB
FBLN5 CRYAA ZNF221 IL36G ADRA1D SH3TC2 C8B VENTX ATP10B GPSM2 CCDC144A PCDHGB4 WNT2B OGDHL RBM34 ZNF695 LRP8 TLL2 LEFTY1 ZFR2 GOT2 SHISAL1 BCAS2 RNF32 CCT4
BAG5 HPD MSH6 TMC7 ZNF780B FRMD4B UGT2B17 TNNI3K RGL1 DKC1 ADCY3 VTI1B MGLL GOSR1 TUBA1B LDHAL6B NOL10 PSMA7 ERP29 FRYL AMH PURG ADCYAP1 KCNB2 CHAT
UQCRB JPT1 TTC28 CHRNB4 TSBP1 CORO2B BAIAP2L2 EIF5B ZNF81 ALDH7A1 KHDRBS2 SYNE2 NELFCD ZNF696 CCT7 DKK2 ADIPOQ LECT2 ACTR10 YIPF4 SLCO1B1 GMPS RPS27L MAP2 COQ9
PFDN4 B3GAT1 FCN3 CHRM4 PSMG1 CELP CETN3 GDAP1 KDM8 MIA2 METTL2B PLIN1 CSE1L PDPR CNGB1 BHMT PITPNM3 PLSCR2 CCDC177 TBC1D29P FAM13B ADAM29 IL33 DHODH RASSF8
MYO16 OR1F1 NSA2 NDST1 EBF2 OR1E1 KCNQ2 GML RAD21L1 DISC1 FXYD6 SEH1L VGLL3 CPT2 HOXD1 SLC4A10 SLC16A5 MBTPS1 HYAL1 SERPINA6 NPY2R PCDHGA1 OR2H1 LPAR4 ENTREP2
MROH7 TRMT44 RTCB NEUROD2 AKTIP SLC38A4 AKAP1 KNL1 RFPL1S WNT3 GAB1 LALBA NUDT21 HIGD1B ATXN3L C6orf47 GGH RGS5 GALR2 TAF13 GJC2 USH2A POLD3 VIP GPR176
CYP4F2 PCDHGC3 APC RARS2 SLC22A1 PRKCE GRIK3 CMKLR2 CRISP2 LIPT1 IMMT KDM4D NDUFAF7 ZNF80 NCAPG2

Set: BRD-K40016301
